# GSE200352_10_v_8_pparg_mouse

Organism: Mus musculus (genes given as human orthologs)
Source: Harmonizome dataset RummaGEO Gene Perturbation Signatures
Set type: gene perturbation
Association: gene-gene perturbation associations by differential expression of genes across RNA-seq samples from NCBI GEO
Measurement: gene expression by RNA-seq

hf c liver gender male control mouse diet high fat (34 weeks) disease state steatosis vs n ko liver gender male hepatocyte specfic ppargamma 16 weeks high fat diet (18 weeks) followed cholestrol fructose disease state non alcoholic steatohepatitis (RummaGEO, )

Increased expression (266):
SMPD3, MYOF, HLA-DMA, SORL1, KLRK1, NAV2, CDCP1, CIITA, CD48, TTC5, CDHR5, DOCK2, CAPZA2, SNX20, CSF2RB, NCMAP, LIX1L, TMEM106A, PNP, TMSB4X, CNP, DTWD1, HIP1, TET3, GLTP,
PTPRC, MOB1A, PREX1, ARHGAP25, POU6F1, TPCN2, RASA4, LRRK1, ACTR3, KLHDC9, TCP11L1, SH3BP1, STX7, PPFIA4, LPL, TIFAB, STK36, SPRED3, CLEC7A, RAB7B, F2RL2, RNF38, COTL1, FAM111A, CD2AP,
ATP8A1, PLD4, NCF2, UNC93B1, GPR137B, STK10, MED12L, HS2ST1, C19orf33, EVL, HK3, GGTA1, PPARG, GAS7, SLC8A1, EPSTI1, TRIM26, ATP7B, CLEC12A, KHDRBS1, CLDN2, SLC15A3, CHST12, SH3KBP1, AMOTL2,
TFCP2L1, PLEKHA2, BCL2, MGAT4A, TMEM231, FERMT1, C1QB, HLA-DQA1, ARL4C, P2RX7, GPNMB, VSIR, SIRPA, PGPEP1L, BTK, EVPL, INPP5D, DDC, ARHGAP30, GATM, NAPSA, PDLIM1, CD68, GRAMD1B, ATP1B1,
FOXRED2, RAB8B, NFAM1, ARHGAP19, TNRC6C, CD84, ZFP90, FAM13C, HCLS1, CRTAP, ITGAL, MFSD12, PPP1R26, HCK, RAI14, EVA1B, HEXB, IL10RA, P2RY13, C1QC, IGSF6, BLVRA, RIN2, PAG1, ARMC10,
CYBB, PLXNA3, OAS3, SLAMF6, PLCB2, SIGLEC1, TGFBR1, CTSS, CKB, ANK2, IKZF1, DNMT3B, CYRIA, CD74, USP12, PTCHD1, FNBP1, LIMD2, APRT, CAMKK1, TCTN3, TMEM268, LYNX1, FILIP1L, DTX1,
ADAMTS7, KCND3, CPLANE1, ARHGEF16, SPINT2, NTRK2, LOC124904660, ADCY7, LAPTM5, PTPRS, TRPV2, BLNK, SESN3, SLA, H3C1, LAD1, OTULINL, NAAA, SDC3, MSR1, DNALI1, ROR1, AIF1, EIF4E3, AIDA,
WNT7A, SLC9A9, PPP1R18, VAV1, ARID4B, KIF21B, IRF5, DOCK7, LRRC23, MTBP, TNFRSF1B, CD53, PTGIR, WIPF1, KCTD12, PTPN13, TM6SF1, FERMT3, CABIN1, PLEKHO1, SHANK2, ADAM8, STK17B, COXFA4L3, NIBAN1,
CAPG, GPSM3, GSDMD, FGFR3, ABCG1, MARCKS, PTAFR, NCKAP1L, EID1, DOCK8, OXCT1, FES, CYTH4, ELFN1, IL10RB, FUT4, SLC7A8, CENPE, STARD9, ATP11A, LRTM2, CLIC5, TOR4A, TLR4, PSMA4,
CFAP53, CYBA, WDR86, OLFM4, DISP1, CD83, SH3BP2, LCP2, TMPO, PKIB, MYO1F, ADAM11, PLA2G4A, LYN, CD52, ZSWIM6, SOX13, ZFTA, TNFRSF11A, EMP2, PIP4K2A, TRAFD1, CRIP1, TMEM51, HNRNPA1,
FCGR1A, MYH10, PLCG2, TSHZ2, PTPN18, GPR65, PLEK, DOCK10, LCP1, ADGRE5, CYP7A1, TYROBP, AKR1B1, MLKL, SLC41A2, IL13RA1

Decreased expression (440):
AACS, ABCC3, ABCD2, ABHD15, ABHD6, ACAA1, ACAA2, ACAD11, ACAD8, ACADL, ACADM, ACADS, ACADVL, ACOT13, ACOX1, ACSF2, ACSM3, ACTR1B, ACY3, ADCY6, ADGRA3, ADGRG2, ADGRV1, ADI1, ADRA2C,
AFG1L, AGFG2, AGMO, AGT, AGTPBP1, AK4, ALDH6A1, ANAPC16, ANKS1A, ANPEP, AP3S1, APLP2, APMAP, APOA2, APOB, ARL4A, ARL6IP1, ARL6IP4, ARSA, ATG12, ATL2, ATP13A3, ATP6AP2, ATP6V1E1, ATRAID,
BCKDHA, BCL2L13, BDH1, BKGD, BPNT1, BPNT2, BRI3, BSCL2, C10orf143, C11orf24, C2CD2L, CA3, CALCOCO1, CAPN1, CCDC85B, CD81, CDIP1, CDK18, CEBPZOS, CFAP36, CFD, CHCHD10, CHCHD2, CHKB, CHORDC1,
CHPT1, CHUK, CIDEA, CIDEC, CISD3, CLK3, CLMB, CLPB, CLSTN3, CLYBL, CMTM4, CNPY3, COASY, COBLL1, COQ10A, CORIN, COX4I1, CPT1A, CRELD1, CRY2, CRYZ, CTCFL, CYB5A, CYP17A1, CYP46A1,
D2HGDH, DAZAP1, DDX19B, DDX28, DECR1, DECR2, DELE1, DENND4A, DHRS7B, DIO1, DLD, DLST, DNAH8, DNAJA3, DUOXA1, DYNLRB1, EBPL, ECE1, ECH1, ECI1, EI24, EIF4G1, EMC8, ENHO, ENPP2,
ENTPD5, EPAS1, ERG28, ERMP1, ESD, ETFDH, FABP1, FAM107B, FAM174C, FBXO31, FCGRT, FITM1, FITM2, FKBP5, FNIP1, FTCD, FURIN, GAA, GAL3ST1, GALK1, GALNT2, GATB, GATC, GCDH, GCGR,
GDE1, GFM2, GGA2, GHITM, GLDC, GLRX5, GLYCTK, GOLM2, GOPC, GOT2, GPD1L, GPD2, GPRASP3, GPRC5B, GPT, GPX1, GRHPR, GRPEL2, GUCD1, GUCY2C, GYS2, H6PD, HACD2, HADH, HAO1,
HBP1, HERPUD1, HGSNAT, HINT2, HK2, HLCS, HMGCL, HMGCS2, HSD17B10, HSD17B12, HSD17B4, HSPB1, HYAL2, HYCC1, IARS2, IDH3G, IGFBP4, IL6R, ILDR2, ILRUN, IMMT, INPP5B, IPO8, ISCU, ITM2B,
ITPRID2, IVNS1ABP, JTB, KBTBD11, KCNAB2, KCTD21, KLF10, KLF13, KPTN, LAPTM4B, LARP4, LDLR, LEAP2, LETM1, LGALS1, LIMK1, LIMS2, LIPE, LMTK1, LPIN1, LPIN2, LRP4, LYSMD3, MACO1, MAN2A1,
MAP1LC3A, MAP1LC3B, MARCHF8, MAVS, MC3R, MEGF9, METTL26, MGLL, MGST3, MICOS10, MIEF1, MKNK2, MMAB, MMGT1, MOGAT1, MORC4, MPC1, MPST, MRPL10, MRPL12, MRPL37, MRRF, MSMO1, MSRA, MTHFD1L,
MTMR4, MTO1, MTOR, MTSS1, MVK, NCBP1, NDUFA1, NDUFA10, NDUFA2, NDUFA3, NDUFA9, NDUFV1, NFE2L1, NFS1, NGLY1, NIPSNAP1, NLN, NLRP12, NMNAT1, NMT2, NR1D2, NR1I2, NRBF2, NSUN4, NTRK1,
NUCB1, NUS1, OLIG1, OPA1, OR51F1, ORMDL3, PAFAH2, PALS2, PARVA, PC, PCP4L1, PCSK6, PDHA1, PDSS2, PEDS1, PEMT, PER2, PEX11A, PEX11G, PEX14, PEX5, PGRMC1, PHB1, PIGP, PINK1,
PITRM1, PLA2G6, PLCB1, PLEKHH3, PLIN4, PLSCR4, PMPCA, PNLDC1, PNPLA2, PNPLA8, POLE4, POLG, PON2, PPA2, PPIA, PPM1A, PPP2CA, PPP2R1B, PPP2R2D, PPP6R2, PROCA1, PSMD9, R3HDM2, R3HDM4, RAB23,
RAB43, RAB4A, RABEP2, RASGRP2, RBPMS2, RCL1, REEP3, REEP6, RETREG3, RGS16, RHBDL1, RHOBTB1, RHOT2, RLIG1, RNF123, RNF128, RNF167, RPS6KA1, RTF2, RTN4IP1, RUFY4, S100A1, SCP2, SCRN2, SDCBP2,
SDHD, SEC24A, SELENOP, SEMA5B, SERINC1, SFXN1, SGPP2, SGSM3, SGTA, SH3BGRL2, SHLD2, SIRT5, SKP1, SLC12A3, SLC16A7, SLC18B1, SLC19A1, SLC25A10, SLC25A16, SLC25A20, SLC25A32, SLC25A44, SLC25A47, SLC2A2, SLC39A5,
SLC3A1, SLC5A6, SLC6A13, SLC6A9, SLC9A6, SMIM8, SOD2, SORBS1, SORD, SRSF4, STK16, STRADB, STX2, SUCLG1, SUCLG2, SUOX, SYAP1, TALDO1, TBC1D15, TEDC2, TEX264, TGFBRAP1, THAP1, THOC5, TIMM29,
TLCD2, TLCD4, TLR5, TM9SF1, TMBIM6, TMEM106B, TMEM134, TMEM183A, TMEM219, TMEM259, TMEM50A, TMEM59, TMPRSS6, TP53INP2, TPM2, TRAK1, TREH, TUFM, TXLNG, UBA3, UBTD1, UBXN2A, UCK1, UGT3A1, ULK1,
UNC119, UQCRFS1, UROD, VARS2, VNN1, VPS26A, VPS41, VWA8, WBP1L, WDR18, WDR45, ZAP70, ZFP91, ZFYVE1, ZWINT

Study: GSE200352
Link: https://rummageo.com/term-search?q=GSE200352
